Gene set: SLCO6A1
Species: Homo sapiens
Database: Harmonizome dataset LINCS L1000 CMAP CRISPR Knockout Consensus Signatures
Description: solute carrier organic anion transporter family member 6A1 (NCBI Entrez Gene Database, 133482)
Link: https://ncbi.nlm.nih.gov/gene/133482
Set type: gene perturbation
Association: gene-gene associations by differential expression of gene A following perturbation of gene B
Measurement: gene expression by L1000 assay

Increased expression (250):
PLAAT3, ARHGAP29, NVL, DEGS1, VTCN1, PPL, NXN, GNAS, MET, CXCL14, MGLL, TBC1D9, LIMCH1, MAP7, SCGB1D2, TACSTD2, ASPN, MXRA5, PERP, TMPRSS4, HOXC6, GAS1, GOLGA8A, LAMP5, CP,
FASN, PLXNC1, ADGRF5, SEPTIN10, APOD, TSPAN13, LUM, AMDHD2, NR2F1, PLXNB2, PNN, NEAT1, TPD52, NPY1R, XIC, AMOTL2, LAMA5, SCGB2A1, KRT19, CD40, CST6, CALD1, DOCK9, PILRB, ANGPTL2,
PEG10, FARP1, KRT8, TNS3, CTBP2, TNK2, SLC39A6, SDC2, SLC16A6, ACTN4, PLAAT4, DNMT1, NBPF10, NELL1, KIF13B, CPM, IRS1, DPP4, SC5D, CXCL9, RGS5, ZDHHC11, NID2, LGR4, KANK1,
DDX3X, EEF1A2, ADCY9, GATA2, SPRY1, TM9SF3, CCNL2, IGHMBP2, SLC38A1, PDGFRA, AHNAK, ASPH, RBM47, RHOD, SLC39A8, FADS3, HPN, ESR1, MGAT4B, EIF6, SNRNP70, MTA1, MTUS1, ADCY1, SLCO4A1,
PALLD, CPSF1, SCGB2A2, REEP1, CLDN4, KLK7, OSBPL3, SKIC2, ARHGEF7, HIP1R, CTSV, DDAH1, PKD1P1, PDZK1, DYNLL1, ACSL1, TRIO, CASP2, LSS, PIEZO1, SCARB1, MAN1A2, ETS2, LY6E, MMP11,
OGT, RTN2, HMGN3, ACADVL, LDOC1, EML3, CBX6, SLBP, SCUBE2, PCLAF, NOTCH1, TFPI2, PPP3CA, CHKA, DKFZP586I1420, FBLN2, PDGFRL, SLC29A1, CTSA, REC8, CAPN1, TSPAN12, EPS8L2, KLK5, FOLR1,
SLC1A1, SERPINA5, MXRA8, CCNG2, CLDN1, EIF5B, PPP1R1A, PLXND1, TGFB1, NINJ2, DDX21, ABAT, DHCR24, ADIRF, COL18A1, CDKN1C, EDRF1, CDR2L, SNX1, AGAP1, WLS, PRSS8, PLK2, IVD, SF3B1,
LOXL1, TM4SF1, MAP7D1, FUBP1, DVL1, L1CAM, KIF5B, NPIPA1, ZBTB18, AKT1, KRT17, GRB14, INTS1, EPCAM, SGSM2, NAV2, ARHGAP35, TLN1, ANKRD10, ABCA2, SMARCC2, PTCH1, LRFN4, PAXIP1, SRRT,
SPON2, ACIN1, DOCK1, CHST15, LAMB1, RNASE1, JAG2, IL1R1, GOLGA4, TNFAIP6, ZDHHC6, BHLHE41, TLE2, SLC34A2, MEIS1, ITGB5, GADD45A, PRRC2A, PXDC1, PTPN13, NAPA, TPSAB1, EHD3, SLC75A1, MCM2,
CXADR, PPP2CA, MAFB, RHOBTB3, PSD3, PTPN3, PWWP3A, ADGRG6, INPPL1, MAPK8IP3, TMT1A, CFB, FAM120A, WDR26, GPX3, USP22, NKTR, SWAP70, SERINC1, COL10A1, PTTG1IP, HNRNPA2B1, FYN, PDE4DIP, NEMP1

Decreased expression (249):
ANO10 TNFAIP3 RPS4Y1 MAGEA3 LTF DNMT3A PRAME EIF1AY FAR2 DLK1 PITX3 NIBAN1 CCL20 GPM6B CNOT4 CEACAM6 ROBO1 RELB FXYD3 CSTA IFITM1 GPX2 UCHL1 MMP12 CHEK2
KDM5D PADI2 SLC6A8 AK4 HSPA8 ALOX5AP S100A9 BCL2A1 IKBKE GYPC ERAP2 CEACAM5 CLCA1 TRIM38 S100P OAS2 PLP1 PTHLH CSRP3 TREM1 OAS1 PRKCA CXCL8 PAK1 ACOT7
MAGEA12 MPO TFF3 TRMT2B FERMT1 TUBB2A SLC22A4 ABHD5 LTBP1 FGF2 PRKCQ GPI KRT20 CD200 ACP6 SELL GALNT12 HMGCS2 BIRC3 GUCY2C AUTS2 SLC26A3 NCF2 ISG20 FOXG1
LCK FABP7 S100A8 GM2A SERPINE2 LBH COCH PRUNE2 LAGE3 DDX3Y TCEAL1 SNX11 MMP9 COG7 TPK1 HEPH MAL NUDT4 DEFA5 DRG1 AKR1B10 FEZ1 C1orf54 SCRG1 PIP5K1B
TRIM22 ITK PENK CEMIP FCGBP IL7R KIFAP3 IFI35 CPQ CRABP1 CDH17 PLSCR1 S100A12 RTCB CD52 HERC5 ZNF652 ARHGAP15 SRGN PLEK2 ALDH5A1 GAPDH ASH2L FGF13 CHI3L2
SULT1B1 CTSS SLC2A3 TFDP2 PCTP CD2 SMAGP SRD5A1 TCN1 DIRAS3 PI3 CNN1 DUSP22 ADPRM ATP10B IL2RG TMEM158 GCA IFIH1 EIF4EBP1 CCNB1IP1 IFI6 RNASET2 NTS PRTN3
NEBL BST1 MYBPC1 ENO2 STATH TLE4 UNC45A PRPS2 RARRES1 RFC2 CD1D HBB SP100 SLC2A1 MT1X ODC1 RPP40 CD59 TCEAL2 CORO1A DEDD SLC5A6 PTPRZ1 AHCYL2 STAC
SLC4A1 TRIM21 FABP1 TYRP1 KRT81 EIF3K CD3D TEAD4 GAP43 LAMC2 RNF125 NOD2 PLAUR TAL1 ADGRE1 PEX12 CREB3L1 BCL11A ELANE SERPINB8 IFI27 FABP6 SLC2A5 L1TD1 MLF1
MMP8 HOMER1 PLBD1 COX4I1 GDI2 KLF11 FOSL1 UQCRC2 DNTT GARS1 APOO SELE PLEKHB1 CEACAM1 GLIPR1 OCRL CHRNA9 RUBCNL SRPX2 NIPSNAP1 AQP4 DCUN1D4 ETHE1 ERGIC3 HCLS1
MFAP3L ALDH1A2 FXYD5 CETN2 ASCL1 LUZP1 IL32 PLP2 EIF2D TCTN1 ANKRD13C-DT PRKAG1 APOBEC3G FCN1 MGST3 NQO1 SHFL MUC2 GCFC2 SKIC8 IFT52 BCL11B SYT11 KCNMB1
